Organism: Homo sapiens
Source: Enrichr library RNAseq Automatic GEO Signatures Human
Set type: genes differentially expressed between conditions of a GEO RNA-seq study

Up-regulated or higher (250):
SLC37A2 CA2 HACD4 ZNF204P PDIA3 COL4A2 ALDH1L2 ZNF354C PPP2R2C XRCC6 APOC1 RP1-228P16.1 ZNF43 TRAP1 CA3 BATF2 SPINT1 AATF HSPB6 GDA CCL28 AL021546.6 STARD8 TARS1 PCDHGB4
PAX9 VANGL2 IRAK1BP1 SP6 RP11-568K15.1 RRS1 ZNF682 KCNK1 SLC66A1LP LAMP3 AFAP1L1 ARTN WDR70 BEX4 PML ST6GALNAC3 ZNF502 KCNQ4 TSPYL5 RPUSD2 UPK1B UBL7 TRAF1 ZNF69 CLDN11
SMARCD2 PHLPP1 PPIB HSP90AB1 S1PR1 MAN1A1 RFTN1 SLCO1B3 STEAP1 ZNF607 PCSK1N RIMS2 LY6E RNF208 TRERF1 PCDHGA8 ZNF701 ABTB3 LTK SERINC2 CD82 ESRRG PLEKHA7 SMN2 MDFI
CTSL CTPS1 CCNA1 RP11-566K11.2 THEMIS2 STPG1 GNAZ FMNL1 IGFBP4 MAP1LC3A TGFBR2 CYP26C1 TSPAN18 CMBL ZNF600 EPB41L3 HHEX RP11-544M22.13 IGFBP2 PAN3 ANPEP TSPOAP1 ZNF681 GHDC DDR2
WARS1 MSR1 GDNF GSTO2 CNN1 NLGN1 CCDC181 SNAI2 PRNP FOXG1 SPMIP8 ITGA4 DHX58 ARSI ZNF726 HEXB PITX1 TFPI2 RNF43 SLCO2B1 DMD TCEAL7 DNAJC6 PSMB9 FAM86FP
CHST15 RAMAC CENPS-CORT PRSS3 CERS4 LHX1 EFHD2 PRKCI DMKN AEBP1 LPXN KCTD14 ETS2 NGF RP11-153M3.1 SNX10 MOCOS RP11-545J16.1 LMBR1L PDIA5 RP11-1280N14.3 DSG2 ARHGEF37 HLA-DPB1 IFT27
SUN3 SIGIRR KCTD15 RIPPLY3 CYTH1 GDF6 B3GNT5 VWA5A TNC CEND1 TNFRSF9 ZNF253 HLA-DPA1 COL1A1 TTLL12 RABGGTB QPRT IRAK3 NFKB2 GATM GSTM4 CMAS PRKCD TRIM6 LAMC2
FAM86B1 AFAP1L2 SLC15A3 C6orf141 TLR4 TVP23C VAV1 STK26 GALNT18 TNFAIP3 IGSF8 CIB2 MARK1 SLC12A5 ITIH4 TMEM92 AGBL2 PLA2R1 PIK3CG FES DES ACSL5 NALF1 COL6A1 IL18R1
COA7 LCP1 KIFAP3 CYP4F11 CKMT1B RP11-228M15.1 DNAAF11 RSU1 SPOCD1 PTGES DNAJA4 ZNF544 SEMA7A PABPC1P4 NCAM2 MBP NME5 FBXO32 DNAJC15 MME POPDC3 LBR FMO4 GCOM1 SERPINB7
RARB ATP2C2 TPPP3 F3 ADAM15 KCNN4 SLC35G2 SLC38A3 C14orf39 SP140 ZNF878 TOX SNCG KRT15 ZFP92 MPV17L GTF2E2 TRO SLC2A1 PYCARD ITGA5 GRIK4 HTATIP2 TCOF1 FMOD

Down-regulated or lower (250):
ABC7-42404400C24.1 ABCA3 ABCB1 ABCC3 ABHD17A ABI3BP AC097374.2 AC145212.1 AC145212.2 ACBD7 ADAM22 ADGRL1 AFAP1 ALPK3 ANKMY1 ANKRD7 ANO5 ANO8 ARID5B ARMCX2 ATG4B ATOH8 BMP8B BNC2 BOK
BRME1 BTBD6 C1orf198 C1QL1 C1QTNF2 C1R C2orf68 C3orf70 CACNG8 CALHM2 CAMK1D CAMK2B CAMK2D CAND2 CBR1 CCDC183 CD200 CDKN2A CDKN2B CENPU CIAO1 CKB CLCN7 CLDN2 CLIC6
CNKSR2 COL25A1 COL4A5 COL4A6 CPA4 CRACD CSPG4 CTHRC1 CYBRD1 CYP2R1 DGAT2 DUSP2 ECEL1P2 EFEMP1 EFHD1 EMILIN2 EMILIN3 EMP2 ENAM ENPP4 EPB41L4A EPS8L1 FAM184A FAM50B FBXL16
FCHO1 FLVCR2 FMN2 FNDC10 FOXC1 FOXL2 FOXL2NB FOXO4 FOXRED2 FUZ GAREM2 GBA1LP GLMP GNG4 GPC2 GPRC5A GPRIN2 GPX3 GREM2 GRK3 GRTP1 GTF2IP4 HAAO HMGN3 HSF4
HSPA4L ICAM5 IFI16 IKZF2 INA ITGB8 JAK3 KCND1 KIF5C KIRREL3 KLC3 LAMA1 LAMA4 LARGE1 LARGE2 LBH LETM1 LIMCH1 LVRN LYL1 MAGED4B MAP10 MARCKSL1 MAST1 MBD3
MEIS3 MEST MLH3 MMP23B MRAS MSI2 MT1M MUM1 MXD4 MYO19 NACAD NETO2 NLGN2 NMRAL1 NMU NNAT NPNT NPR3 NPTX1 NRN1 NRXN3 NSUN7 OCEL1 OPLAH OXER1
PAIP2B PAQR4 PARD3B PCDHB14 PCDHGA10 PCDHGC4 PCGF3 PDE5A PGPEP1 PHTF2 PID1 PKD2 PLBD1 PLCG2 PLEKHH2 PLTP PLXNB3 PPM1H PPP1R14A PRKAA2 PRPF31 PRSS12 PRXL2A PSMD5 PTPN6
RAB27B RAB2B RANBP17 RASL11B RBM47 REEP6 RHBDL3 RNF150 RNFT2 RP11-344P13.3 RTKN2 SAMD12 SBK1 SCD5 SCN5A SDK1 SEC61A1 SGK1 SHANK1 SHANK2 SIM1 SLC16A4 SLC1A1 SLC2A10 SLC35E2B
SLC38A2 SLC5A3 SLC6A6 SLFN13 SNAP25 SORD SORD2P SPRY1 SRBD1 SSC4D ST3GAL5 ST6GAL1 STAT2 STC2 STK32B SUMO1 SYCP2 SYT11 TADA2B TASOR TBC1D30 TCF24 TEKT4P2 THNSL2 TLR2
TMEM259 TMSB15A TP53INP1 TRIM7 TRMT9B TSPAN9 TYK2 UBE2S VSIG10L WFS1 YPEL1 ZDBF2 ZFP90 ZFPM2 ZNF10 ZNF140 ZNF239 ZNF311 ZNF513 ZNF558 ZNF620 ZNF625 ZNF814 ZNF85 ZSCAN31

Gene list: 9P21 Hek Te Clones GSE135716 1
Study: GSE135716
